# Dna Methylation Ctcf-Dependent Boundaries GSE114599 1

Organism: Mus musculus
Source: Enrichr library RNAseq Automatic GEO Signatures Mouse
Set type: genes differentially expressed between conditions of a GEO RNA-seq study

Up-regulated or higher (250):
1700012B07Rik, 1700018B08Rik, 1700048O20Rik, 5830417I10Rik, Abcc8, Abtb3, Acsf2, Agfg1, Ak4, Ak7, Akap1, Akt3, Amd-ps3, Hap1, Aqp3, Arrb2, Atp11a, Atp1b2, Atp2b4, BC051019, Bcas1, Bcat1, Bcorl1, Brdt, C1qbp,
Cabp7, Camsap2, Cbx2, Ccdc169, Ccdc43, Cdh23, Cdk12, Cdk18, Cela2a, Cenpv, Chst3, Ckb, Clec2l, Clgn, Clip4, Cluh, Cnga3, Coq8a, Crabp1, Cracdl, Crxos, Cryge, Cpn1, Cyp2ab1, Cyp2s1,
Dars2, Dazl, Defb42, Dhx8, Dio3, Dkk3, Dnah2, Efhd1, Eif2d, Eif2s2, Elk4, Elovl4, Enah, Epx, Erbb2, Faim2, Fam117b, Fam184a, Fam236f, Fank1, Fh1, Fmr1nb, Foxd3, Fthl17e, Fzd5,
Galnt11, Galnt16, Gemin5, Gjc1, Gm10406, Gm10819, Gm11224, Gm14094, Gm14419, Gm15091, Gm15645, Gm2004, Gm2058, Gm2427, Gm29397, Gm3558, Gm4631, Gm5292, Gm5828, Gm5913, Gm7278, Gm7993, Gm8038, Gm8420, Gm8602,
Gsta3, Gstp-ps, H2bc7, Hal, Hck, Hdac1, Hk1, Hormad2, Idh1, Igfbp2, Il1r2, Inpp5d, Ints7, Jam2, Kansl3, Kcnj12, Kdsr, Klhl11, Klhl3, Krt75, Lamtor3l, Lgalsl, Lpar1, Lpl, Lrp12,
Lsm12, Mael, Mageb11, Map7d2, MARC2, Mat2b, Mdfic, Med13, Meioc, Mfap5, Mgat3, Mink1, Mreg, Msc, Mtnap1, Myh3, Myo18b, Myo1b, Mypn, Ncoa2, Nefh, Nek2, Nek3, Nf1, Nlrp3,
Cnp, Oas1a, Oas1g, Obox4-ps12, Obox6, Ormdl3, Otog, Pank3, Pecam1, Pet117, Pex13, Pgam2, Pgpep1l, Phf23, Pigl, Polr2a, Ppia, Pramel1, Pramel30, Pramel6, Pramel7, Prdx6, Prss38, Tns1, Pzp2,
Qpct, Ranbp17, Rasgef1c, Ren1, Rftn1, Rims1, Ripk3, Rnf2, Rpl15-ps2, Rpl15-ps6, Rpl26, Rpl30-ps10, Rpl9-ps6, Scd1, Sdk2, Senp3, Sfrp1, Sgk1, Sgpl1, Shtn1, Sirpa, Slc41a1, Slc47a1, Slc5a4b, Smtnl2,
Smyd2, Snx6, Socs7, Sohlh2, Stat5b, Stox2, Sult6b1, Suz12, Sycp2l, Tbcd, Tbkbp1, Tcl1, Terf1, Tesc, Tex14, Tex19.1, Tex19.2, Tex30, Tmem14c, Tmem217b, Tmem233, Tmem40, Tpm3, Trank1, Trim25,
Trip12, Ttc39c, Tuba3a, Tuba3b, Uggt1, Upp1, Uqcr10, Utp18, Utp6, Vat1, Wdr95, Xlr3a, Xlr3b, Xlr4a, Zbtb41, Zbtb44, Zc3hav1, Zfp142, Zfp451, Zfp966, Zfp968, Zfp973, Zfp978, Zfp997, Zfyve28

Down-regulated or lower (250):
2610528J11Rik, Abca7, Abhd11, Actr1a, Adk, Afdn, Aire, Amfr, Ankhd1, Ankrd37, Ano9, Ap1m2, Ap1s3, Apob, Apoc1, Apoe, Arap2, Arhgap33, Arrdc3, Atg9b, Bace1, Bbc3, Bnipl, Bspry, Ca11,
Ca2, Cacna1b, Capns1, Cask, Castor2, Cbr3, Cbx6, Ccdc120, Cdc20, Cdkn1b, Celf5, Celsr3, Cep170b, Clca3b, Clca4b, Cldn6, Cnn2, Cpt1b, Crb3, Crip1, Crip2, Cxadr, Cyb5a, Dact2, Dbp,
Dctn4, Ddit4, Dennd1c, Dgkb, Dnajb5, Dnajc3, Dnajc9, Dnase2a, Dtx4, E2f8, Eif4g3, Epha1, Esrp2, Faap24, Fah, Fam111a, Fbxl19, Fmo1, Fndc3c1, Focad, Frmd4b, G6pdx, Gbf1, Gcat, Gja1,
Gkn1, Gkn2, Gldc, GM10040, Gm10157, Gm13435, Gm14150, Gm14648, Gm15428, Gm17124, Gm17132, Gm18711, Gm3052, Gm5530, Gm6645, GM9864, Gnas, Gng3, Gpc3, Gpt2, Gpx2, Gpx2-ps1, Grk6, H2-T27, Hectd1,
Hif3a, Hipk4, Hlcs, Hmg20b, Hook2, Hspb6, Hycc1, Ifi30, Insm1, Ip6k1, Ipp, Irgq, Jund, Elk3, Kcnip2, Kif5c, Klhl9, Klk1b22, Kndc1, Lamtor3, Larp7-ps, Lmna, Lmnb2, Lpar2, Ltbp4,
Man2a1, Mapk13, Mapk4, Mcam, Mctp2, Med22, Megf9, Mex3d, Mfsd12, Miip, Mki67, Mob3a, Morf4l2, Msantd5f3, mt-Nd5, Mtcl3, Mtss1, Mxd4, Myo6, Nabp2, Naf1, Nalcn, Naprt, Noct, Notch3,
Nptxr, Nr6a1, Nt5dc2, Ntn1, Nup205, Odf2, Opa3, Pacs2, Pcbp4, Pclaf, Pcsk4, Peg3, Pepf, Pgrmc1, Pias3, Pip4p1, Pkhd1, Pml, Pnp, Pnp2, Ppihl, Ppm1n, Ppp1r13l, Ppp4r1l-ps, Prdx2,
Prss41, Prss8, Ptprt, Rab1b, Rab25, Rab3gap1, Rangap1, Rap2b, Rbpj-ps3, Reep6, Reg2, Rhbdf1, Rnf157, Rnf5, RP24-147O12.1, RP24-380D10.4, Rpl3-ps1, Rprd1a, Rrm2, Sack1h, Scnn1a, Sel1l3, Setbp1, Sgip1, Shc1,
Shkbp1, Slc15a2, Slc25a44, Slc29a4, Slc30a4, Slc38a1, Slc38a6, Slc5a5, Slco1a6, Sox11, Spta1, Sptbn4, Srd5a1, Srl, Stx3, Susd2, Suv39h1, Tbc1d17, Tent2-ps1, Tet1, Tet2, Thap2, Tia1, Tjp3, Tmem125,
Tmem79, Tmsb4x, Tpm3-rs7, Tpp1, Trappc13, Trim23, Ttyh3, Tuba1c, Txnrd1, Ube2m, Ubr7, Ufsp2, Upk3bl, Usf3, Usp20, Usp25, Usp35, Vmn1r48, Vps26a, Wdr31, Xirp2, Zfp532, Zfp948, Zfp949, Znrd2

Study: GSE114599
